# BRD-K39111395_-666_MCF7_6.0_h_10.0_um

Organism: Homo sapiens
Source: Harmonizome dataset LINCS L1000 CMAP Signatures of Differentially Expressed Genes for Small Molecules
Set type: small molecule perturbation
Association: gene-small molecule associations by differential expression of gene following small molecule perturbation
Measurement: gene expression by L1000 assay

Increased expression (32):
1060P11.3, ABCB6, ABHD4, AKR1B10, AKR1C1, AKR1C2, AKR1C3, ANXA1, C2CD2, EPHX1, FOSL1, G6PD, GCLC, GCLM, HMOX1, HSPA6, IER5, LY75, MAST4, NQO1, S100A12, S100P, SLC16A6, SORBS2, STK17A,
TRIB3, TRIM16, TXNRD1, UGDH, VCAM1, VIM, WDTC1

Decreased expression (12):
CD24, CLEC2B, IGFBP5, IRS2, MAPK13, MXRA5, NPDC1, POSTN, PRKCD, PSPH, RARRES2, TFRC
